# Synthetic Mir-155 Oligo-Treated T-Cells GSE138715 1

Organism: Mus musculus
Source: Enrichr library RNAseq Automatic GEO Signatures Mouse
Set type: genes differentially expressed between conditions of a GEO RNA-seq study

Up-regulated or higher (250):
Pradc1, Gpr3, Fstl1, Grik3, Ugt3a2, Ccnb3, Htr1f, Aldh2, Bola1, Gpbp1l1, Rybp, Slc9a6, Hoxc13, Atp4b, Gle1, Vps29, Teddm3, Cryba4, Nr2f1, Cidec, Cd34, Gdf3, Rars1, Mmp10, C1qtnf4,
Socs7, Pla2g2f, Gca, Epb41l5, Nucb1, Oxnad1, Tmem186, Lrrc24, Ell2, Syt17, Ebpl, Creld2, Peli2, Limch1, Lsr, Pilrb1, Uhmk1, Tasor2, BC005537, Rexo2, Plp1, Rnf183, D8Ertd738e, B3gnt8, Slamf7,
Slc5a1, Txndc5, Heatr1, Foxf1, Ascl2, Mpzl2, Ugt2b1, Slc72a1, Pgap4, Slc25a38, Lims2, Galnt4, Amigo1, Cyp2c68, Tarbp1, Psph, Adcy9, Ppp1ca, Nars1, Agtr2, Dpp6, Nid2, Hmgb3, Chtf18, Pramel51,
Chic1, Tceal8, Cabp1, Suclg2, Cyp2a12, Dtwd1, Ccnk, Sf3a2, Scg3, Slc22a22, Cd302, Magea9, Tmprss13, Wnt8a, Klhl5, Tnxb, Rsu1, GM21987, Tifa, Myl9, Psma4, Ca6, Ifih1, Hsd17b10, Ifng,
Dnase2b, Lrmda, Hoxd10, Prelp, Brix1, Ndufb6, Smarcc1, Ubap2, Prxl2b, Dok3, Fhdc1, Slc25a42, Vmn2r43, Dtd2, Cyp2c29, Cdk2ap1, Rab29, Akip1, Khdrbs2, Cstb, Ccdc170, Ddx10, Nat8f5, Ext1, Asb4,
Kera, Ube2k, Uncx, Bhlhe23, Plcb3, Mastl, Cmtm2a, Crebl2, Emp3, Cdr2l, Slmap, Nrbf2, Gata5, Slc9d1, Anln, Sgtb, Syngr2, Meltf, Rsbn1l, Ankrd2, Memo1, Zfp397, Adam25, Pof1b, Mup4,
Rrm1, Pla2r1, Islr, Ptprcap, Hmces, Cmbl, Dlgap5, Lrg1, Lyset, Ptprg, Erv3, Ptprb, Fpgt, Eif2s1, Cox4i2, Myoz1, Serpina10, Fmo4, Thyn1, Noct, Pex14, Odf1, Chac1, M1ap, Mtmr14,
Ndufa13, Timm50, Rhpn1, 4930522L14Rik, Il1rl1, Idi1, Zfp521, Immp1l, Grpel1, Mcoln3, Pin1, Pitx3, Gm2163, Zfp423, Cmya5, Usp9y, Plekhg6, Ugdh, Prickle1, Ska3, Pdcd5, Amhr2, Serpina3k, Slfn10, Ranbp1,
Vmn1r42, Serpina3c, Cyth2, Tnfsf4, Zbtb34, Vmn1r40, Pramel61, Bckdha, Rpl8, Ptger3, 2510002D24Rik, Hccs, Rom1, Mpl, Trappc2b, Chsy1, Hdac3, Nudt1, Sipa1l2, Pramel25, Aste1, Siglec1, Gcsam, Rac1, Gm21943,
Efnb1, Ankrd54, Spata31e4, Cga, Clvs1, Prdx3, 9530002B09Rik, Anp32e, Asb14, Ms4a1, Cspg5, Ptpn1, Rassf8, Pdcd5-ps, Olfml3, Col7a1, Fank1, E2f4, Psmd14, Mup-ps14, Sfrp2, Ttc8, Pcbd2, Muc4, Slc14a1

Down-regulated or lower (250):
Aadat, Abca1, Abcg5, AC149090.1, Acad11, Acot12, Acss1, Actn2, Adam19, Adam8, Adprm, Aipl1, Alas2, Dao, Apobec1, Apon, Aqp2, Arap2, Arg2, Asxl1, Atn1, Atpaf2, AU040320, B2m, Batf,
Bbln, Brd1, Brinp1, Ca12, Ca15, Ccar2, Ccl22, Ccm2l, Ccnb1ip1, Cct5, Cct6b, Cd244a, Cenpb, Ces1a, Cfap97, Chil6, Chst10, Ciao2a, Coq8a, Cox6b1, Crtap, Crygf, Csdc2, Csde1, Csl,
Ctla2a, Ctsm, Dach1, Dad1, Dll3, Dpp3, Dpyd, Dync1li1, Dyrk3, Eef1a1, Efnb2, Egln2, Emc9, Emilin1, Enam, Entpd1, Entrep3, Ephb6, Eri1, F2rl1, Fabp2, Fam110c, Fam50a, Fcamr, Fdft1,
Fgf4, Fkbp9, Foxj3, Fpr2, Frzb, Fxyd5, Gad2, Gc, Gbp8, Gjb2, Gkn1, Gldc, Glra3, Gm10439, Gm14719, Gm5127, Gpnmb, Gpsm3, Grem2, Grhpr, Gucy1b1, Gzma, H2-Oa, H2-T10, Hba-a2,
Hc, Hells, Hif1a, Hmg20b, Hoxc5, Htr1d, Ift70a1, Il1r2, Ist1, Itgae, Itm2a, Itpa, Itpk1, Itprid2, Jmjd8, Kctd11, Kdm3a, Kdm5a, Kif4, Klf5, Klra3, Klrb1c, Kmo, Krt5, Lamc3,
Ldha, Ldlrap1, Leng8, Leprotl1, Lgmn, Lilrb4b, Lsm5, Lta4h, Man1b1, Marco, Mcpt8, Med21, Mest, Mrpl58, Mrs2, Msrb2, Mvb12a, Mvp, Naa12, Naaa, Ncoa5, Ndufs4, Nectin3, Nfil3, Nkx1-2,
Nptn, Nsg2, Nucb2, Nudt16l1, Or51b6, Otulinl, Oxt, Padi2, Palm, Papolg, Parvb, Pdha2, Pgam2, Piwil1, Pla2g12b, Plac8, Plin3, Pls1, Pnkp, Polr1d, Ppa2, Ppp1r14c, Ppp1r37, Prdm1, Prex2,
Prkcd, Prkcg, Ptgs1, Rab11b, Rab6b, Rabif, Rabl3, Reg3b, Rerg, Rhox4d, Rnpepl1, Rprd2, Rrn3, Runx2, Saa2, Sap30, Sec23ip, Sec61a1, Serpinb1a, Sertad1, Sgip1, Sh3bp1, Slc15a2, Slc15a5, Slc22a17,
Slc22a6, Slc39a8, Slc6a20b, Slc7a8, Smim11, Snrnp48, Spag4, Spata31f1c, Spmip5, Sprr1b, Sqstm1, Srpk1, Srrt, Ssr2, Stc2, Stk16, Suox, Tbc1d17, Terf2, Tesmin, Tle6, Tm9sf3, Tmed9, Tmem123, Tmem63a,
Tmem82, Tmod4, Tpk1, Tpt1, Tpt1-ps3, Trappc10, Treml2, Trpv4, Tspo2, Ttyh1, Tufm, Twf2, Ucn, Usp8, Vav1, Vipr1, Vrk3, Vtn, Wfdc2, Wfikkn1, Yipf5, Ypel3, Zdhhc4, Zfp954, Zfp955a

Study: GSE138715
